Organism: Homo sapiens
Source: Harmonizome dataset LINCS L1000 CMAP Signatures of Differentially Expressed Genes for Small Molecules
Set type: small molecule perturbation
Association: gene-small molecule associations by differential expression of gene following small molecule perturbation
Measurement: gene expression by L1000 assay

Increased expression (40):
- 1060P11.3
- ANKRD10 (ankyrin repeat domain 10)
- AQP1 (aquaporin 1 (Colton blood group))
- ATF3 (activating transcription factor 3)
- BAG3 (BAG cochaperone 3)
- BTG2 (BTG anti-proliferation factor 2)
- C4BPA (complement component 4 binding protein alpha)
- CD69 (CD69 molecule)
- CLDN10 (claudin 10)
- COQ8A (coenzyme Q8A)
- DDIT4 (DNA damage inducible transcript 4)
- DNAJB1 (DnaJ heat shock protein family (Hsp40) member B1)
- EGR1 (early growth response 1)
- EGR2 (early growth response 2)
- HMOX1 (heme oxygenase 1)
- HSPA1A (heat shock protein family A (Hsp70) member 1A)
- HSPA6 (heat shock protein family A (Hsp70) member 6)
- HSPH1 (heat shock protein family H (Hsp110) member 1)
- IDS (iduronate 2-sulfatase)
- IER2 (immediate early response 2)
- IER5 (immediate early response 5)
- LYZ (lysozyme)
- MUC5B (mucin 5B, oligomeric mucus/gel-forming)
- NELL2 (neural EGFL like 2)
- NR4A1 (nuclear receptor subfamily 4 group A member 1)
- P2RX5 (purinergic receptor P2X 5)
- PITX1 (paired like homeodomain 1)
- PLAC8 (placenta associated 8)
- PMAIP1 (phorbol-12-myristate-13-acetate-induced protein 1)
- PROM1 (prominin 1)
- PTPRO (protein tyrosine phosphatase receptor type O)
- RGS1 (regulator of G protein signaling 1)
- SEL1L3 (SEL1L family member 3)
- SFTPB (surfactant protein B)
- SLC5A3 (solute carrier family 5 member 3)
- TPPP3 (tubulin polymerization promoting protein family member 3)
- UCP2 (uncoupling protein 2)
- WFS1 (wolframin ER transmembrane glycoprotein)
- ZFP36 (ZFP36 zinc finger CCCH-type)
- ZNF185 (zinc finger protein 185 with LIM domain)

Decreased expression (37):
ADORA2B, ARL4C, BASP1, CCDC85B, CDH11, CNN3, CXCL1, DACH1, EFEMP1, EIF5A, FAM171A1, FXYD3, GJA1, GPRC5B, GSTM3, H1-0, H2AC25, HOXA10, IGFBP2, LAMA3, MAP7, MDK, MECOM, MMP9, NFKBIA,
NID2, NTS, PDGFRA, PIN1, PSD3, RAB13, S100A9, SPP1, ST6GALNAC2, TIPARP, TNFAIP2, UCHL1

Gene set: BRD-K88378636_withaferin-a_HS578T_3_h_3.33_um
